Phenytoin-46 mg/kg in Water-Rat-Heart-5d
Rattus norvegicus, Enrichr library DrugMatrix

Set type: genes differentially expressed in rat or human cells and tissues after a compound
Resource: https://ntp.niehs.nih.gov/drugmatrix/

Up-regulated or higher (296):
Abhd8, Abi1, Acaa2, Acadm, Acat1, Ackr3, Acsl1, Adora3, Ahdc1, Ak3, Akr1a1, Akt1, Akt2, Alas1, Anapc11, Ankmy2, Anpep, Anxa5, Arf4, Asic3, Atp5mc1, Atp5mc3, Baat, Banf1, Baz1b,
Bola3, Brd2, Bsg, Btbd10, Btg2, C20h6orf136, Camk2n1, Casq2, Cav1, Ccdc47, Ccn3, Ccng1, Cd36, Ceacam9, Chst10, Ckap5, Clic2, Clic5, Clpp, Clu, Cmbl, Cnn1, Cnot7, Col4a1, Col4a5,
Col6a3, Copb2, Coq10a, Cox7a2l, Cox7b, Cs, Csde1, Csrp1, Ctsh, Cxxc5, Cyb5a, Cyp51, Ddx1, Ddx27, Dennd5a, Desi2, Dhrs7c, Dnaaf9, Dnlz, Dusp2, Egr1, Ehd2, Eif4a1, Eln, Esd,
Faap24, Fblim1, Fbln5, Fbxw11, Fgf9, Flna, Fmc1, Folr1, Fos, Fth1, Fuom, G0s2, Gatad2b, Gclm, Gda, Gdi2, Gfm1, Ghdc, Glod5, Golga7, Gpr21, Grpel1, Gsta2, Gypc, Habp4,
Hadh, Hcfc1r1, Hdgfl2, Herpud1, Hfe, Hhatl, Higd2a, Hikeshi, Hipk1, Hmga2, Hnrnpf, Hprt1, Hspa8, Hspe1, Htra3, Ibsp, Id3, Ier2, Isyna1, Itgb1bp2, Ivd, Jun, Junb, Kank1, Katnbl1,
Kcna2, Kcnj8, Kdelr1, Kgd4, Klf4, Lamb1, Lamp1, Ldhb, Lix1l, Lmod2, LOC100910973, LOC120101643, Lrp1, Ltbp4, Maf1, Map3k12, Marchf6, Mavs, Mfap5, Mfge8, Mgat3, Micos10, Mmp15, Mmp2, Mpc1,
Mrpl16, Mrpl30, Mrpl32, Mrpl42, Mrpl53, Mrps25, Mrps5, Mrps9, Myadm, Myh11, Ndufa10l1, Ndufa5, Ndufb2, Neurl2, Nlgn2, Nme1, Nol3, Nop53, Nr3c1, Nrbp2, Nrep, Osbpl9, Oxa1l, Oxr1, Pabir1,
Park7, Pccb, Pcmtd2, Pcsk6, Pdk1, Pecr, Penk, Pgap6, Phldb1, Plk2, Plpp3, Plpp7, Plxnb1, Plxnd1, Pmp22, Pnpla2, Pnrc2, Popdc1, Popdc2, Ppm1a, Ppp1cb, Ppp1cc, Ppp2ca, Prdx1, Prkra,
Prodh1, Prph, Prpsap2, Prr14, Psma1, Psma4, Psmb10, Psmb7, Psmc2, Ptp4a3, Pum2, Rab3a, Rarres2, Rfx7, Rhoa, Rhot1, Rita1, Rnaset2, Rnf7, Rock2, Rpl10a, Rpl39, Rps15, Rrp7a, Rtl8a,
Rxrg, S100a1, S100a4, S100b, Sars1, Schip1, Scn7a, Scoc, Sdhb, Selenbp1, Selenop, Septin2, Serping1, Serpini2, Sert1, Shmt2, Sirt5, Slc25a4, Slc35f5, Slc6a8, Slc7a12, Sln, Slpi, Smad5, Sod2,
Sorbs2, Sparcl1, Spink8, Srsf11, Srsf5, Stard7, Sytl2, Tagln, Tagln2, Tarbp2, Tatdn2, Tbc1d2b, Timm13, Tln2, Tmem126a, Tmem14c, Tmem256, Tmem38a, Tnfsf12, Tnni3, Tns1, Tomm22, Top1, Tpm2, Tpm4,
Tpsb2, Trappc2, Trim28, Trim35, Trim63, Trnt1, Tsen34, Ttn, Tuba1b, Tubb4b, Tubb5, Ubqln4, Ubr5, Uqcrc2, Urgcp, Vps51, Wbp2, Ypel3, Ywhah, Zfp36, Zfp410

Down-regulated or lower (304):
Abra, Acadl, Acads, Acadvl, Acta1, Actn2, Adprhl1, Agl, Alkbh3, Amfr, Ap2m1, Araf, Arl2bp, Arl8b, Atp5f1a, Atp5f1d, Atp5mc2, Atp5mf, Atp5pb, Atp6v1c1, Bag3, Bckdhb, Brk1, Btbd1, Btf3,
Bzw2, C17h6orf62-ps1, C1qbp, C1qc, Cacna2d1, Calm2, Canx, Cav3, Cbll1, Ccdc141, Ccl2, Ccl6, Ccnd2, Ccni, Cd1d1, Cd63, Cd74, Cdc42, Cdc50a, Cdv3l1, Cfl1, Chpt1, Churc1, Cidea, Cisd1,
Cisd3, Ckm, Clpx, Coa5, Cops4, Coq3, Cox5a, Cox8b, Cpt1b, Crat, Csrp3, Cul3, Cycs, Dab2ip, Dcn, Ddit4l, Dlat, Dlc1, Dlg1, Dnpep, Dram2, Dsp, Dusp3, Dusp7, Dync1i2,
Ece1, Eci3, Eef1g, Egln1, Egln3, Ehd1, Ehd4, Eif5, Emc10, Enc1, Fam162a, Fbxw5, Fech, Fermt2, Fhl1, Fhl2, Fitm2, Gbe1, Gfpt2, Gja1, Glod4, Glul, Gpc1, Guk1, Hadhb,
Hand1, Hddc3, Hmgb2, Hnrnpk, Hnrnpm, Hrc, Hspa5, Hspb6, Hspb7, Ifngr1, Igfbp6, Immt, Inha, Inpp5a, Iqsec2, Irf2bpl, Isg20l1, Itga7, Itm2c, Itpa, Kiaa1191, Klf9, Klhl41, Kmt5a, Kmt5c,
Krcc1, Lama4, Lamtor3, Laptm4b, Larp4b, Ldha, Ldhal1, Lman1, Lmcd1, LOC685548, LOC690109, Ltap1, Lypla2, Macrod1, Man1c1, Mdh2, Mfn1, Mfn2, Mmp14, Mpp1, Mrfap1, Mrpl17, Mrpl28, Mrpl45, Mrps7,
Myl3, Mylk3, Nap1l4, Napa, Naxe, Ndufa3, Ndufaf8, Ndufb10, Ndufb11, Ndufb5, Ndufb7, Ndufb8, Ndufs2, Ndufs6, Ndufs7, Ndufv2, Nexn, Nfib, Ngdn, Nipsnap1, Nme2, Nnt, Nomo1, Ola1, Pacc1,
Pacsin2, Pcbp1, Pcolce, Pde4dip, Pdia3, Pdk2, Pdk4, Pdlim1, Pdlim3, Pdp1, Perp, Pgam1, Pgk1, Pitpnb, Pklr, Plac8, Plekhb2, Plpp6, Pmpca, Pnrc1, Pole4, Pon2, Ppp1r3c, Prkar1a, Psma6,
Psmc1, Psmc5, Psme1, Ptpn11, Pts, Qki, Rab6a, Rack1, Ran, Rbm10, Rbm18, Rbpms2, Retsat, RGD1561181, Rhbdd3, Rheb, Rnase4, Rnf10, Rpl10, Rpl23, Rpl32, Rps10, Rps11, Rps17, Rps19,
Rps20, Rps3a, Rps6, Rps8, Rpsa, Rrad, Rufy1, S100a16, Sarnp, Scn1b, Scp2, Sdhd, Secisbp2l, Sesn1, Sft2d1, Sh3bgr, Slain2, Slc22a3, Slc25a3, Slc25a36, Smim8, Snw1, Snx5, Sod1, Sparc,
Spop, Sptbn1, Stat3, Suclg1, Dst, Sumo3, Sypl1, Tacr1, Tbca, Tcea3, Tcf4, Tcp1, Tent4b, Tgm2, Thada, Timm10, Timm17a, Tle5, Tmcc2, Tmed7, Tmed9, Tmem204, Tmem50b, Tmem65, Tmod1,
Tmod3, Tnnt2, Tpm1, Tprg1l, Tpt1, Triobp, Tspan3, Txn1, Ube2g2, Ube2z, Ubl3, Ucp2, Ugp2, Uqcc1, Uqcrh, Urod, Use1, Usp28, Vdac2, Vdac3, Vegfb, Wdr1, Wdr13, Wsb2, Xirp1,
Ybx1, Ybx3, Zc3h15-ps3, Zfand6
